Organism: Homo sapiens
Source: Enrichr library LINCS L1000 Chem Pert
Set type: genes differentially expressed after treatment with a drug or compound
Resource: https://clue.io/

Up-regulated or higher (52):
- ABCA5 (ATP binding cassette subfamily A member 5)
- DCAF11 (DDB1 and CUL4 associated factor 11)
- PDLIM2 (PDZ and LIM domain 2)
- PRR14 (proline rich 14)
- BNC2 (basonuclin zinc finger protein 2)
- LOC100170939
- CDC20 (cell division cycle 20)
- CFH (complement factor H)
- HTR5A (5-hydroxytryptamine receptor 5A)
- ADCYAP1 (adenylate cyclase activating polypeptide 1)
- RAD50 (RAD50 double strand break repair protein)
- BEX4 (brain expressed X-linked 4)
- HCCS (holocytochrome c synthase)
- SYNE2 (spectrin repeat containing nuclear envelope protein 2)
- APOC1 (apolipoprotein C1)
- CPOX (coproporphyrinogen oxidase)
- AKR7A2 (aldo-keto reductase family 7 member A2)
- LHCGR (luteinizing hormone/choriogonadotropin receptor)
- ADH5 (alcohol dehydrogenase 5 (class III), chi polypeptide)
- CAPRIN1 (cell cycle associated protein 1)
- METTL4 (methyltransferase 4, N6-adenosine)
- NOC2L (NOC2 like nucleolar associated transcriptional repressor)
- KCND3 (potassium voltage-gated channel subfamily D member 3)
- ALG8 (ALG8 alpha-1,3-glucosyltransferase)
- MSX1 (msh homeobox 1)
- FDFT1 (farnesyl-diphosphate farnesyltransferase 1)
- HESX1 (HESX homeobox 1)
- ATXN10 (ataxin 10)
- GTF3A (general transcription factor IIIA)
- TM4SF1 (transmembrane 4 L six family member 1)
- FUBP1 (far upstream element binding protein 1)
- ABCA6 (ATP binding cassette subfamily A member 6)
- EI24 (EI24 autophagy associated transmembrane protein)
- PROS1 (protein S)
- PTPRO (protein tyrosine phosphatase receptor type O)
- ADAMTS7 (ADAM metallopeptidase with thrombospondin type 1 motif 7)
- CRYZ (crystallin zeta)
- NIPSNAP1 (nipsnap homolog 1)
- AOX1 (aldehyde oxidase 1)
- RPAP1 (RNA polymerase II associated protein 1)
- MAGI1 (membrane associated guanylate kinase, WW and PDZ domain containing 1)
- RAC2 (Rac family small GTPase 2)
- GRK6 (G protein-coupled receptor kinase 6)
- ETV2 (ETS variant transcription factor 2)
- TRIM13 (tripartite motif containing 13)
- KCNK5 (potassium two pore domain channel subfamily K member 5)
- KCNJ12 (potassium inwardly rectifying channel subfamily J member 12)
- PPP2R5D (protein phosphatase 2 regulatory subunit B'delta)
- BLOC1S1 (biogenesis of lysosomal organelles complex 1 subunit 1)
- IQGAP1 (IQ motif containing GTPase activating protein 1)
- CALU (calumenin)
- NT5C (5', 3'-nucleotidase, cytosolic)

Down-regulated or lower (55):
ABHD2 ADAM22 ADGRE3 ALOX12 ALOX12B ANKRD36BP2 ANXA3 ARHGAP26 ARHGAP35 ARL1 ASTN1 ATP6V0E1 ATP6V1D BABAM2 CD7 CDKL5 CEP135 COA1 CYP2D6 CYP51A1 DAXX DEGS1 DENND6B DSCC1 DUSP3
EED ETAA1 FERMT2 FOLH1 FXYD3 GABRG2 GDF2 GFI1B GK GNAS GPX7 GRK3 GUCY1A2 H2AC8 HAMP HROB IL1B JMJD6 MYL9 NQO2 NRG1 PCLAF POP4 PSME2 RAB31
SACK1E STAT5B TFDP1 TIMM17B TRAM2

Gene set: CPD003 MCF7 24H-evista-10.0
